Set: Foscarnet-350 mg/kg in Saline-Rat-Bone marrow-5d
Species: Rattus norvegicus
Database: Enrichr library DrugMatrix
Set type: genes differentially expressed in rat or human cells and tissues after a compound
Resource: https://ntp.niehs.nih.gov/drugmatrix/

Up-regulated or higher (293):
Abtb1, Acaa2, Actl6a, Adam15, Ahcy, Akap17a, Akr1a1, Akt1, Alas2, Ankrd10, Ankrd13c, Anp32e, Anxa1, Ap1s2, Ap2m1, Arap1, Arhgap11a, Arhgap4, Arhgap45, Arhgdib, Arhgef18, Arhgef3, Arl2bp, Armc8, Arrb2,
Atp2b1, Atp5f1a, Atp5mc3, Atp6ap2, Atp6v1a, B3GNT1, Bnip3l, Bpgm, Bri3, Bst1, C1qbp, Calm2, Casp2, Ccl6, Ccni, Ccr1, Cd37, Cd53, Cd74, Cdc42, Cdc50a, Cdipt, Cdk11bl1, Cdkn2c, Cdv3l1,
Ceacam1, Cfl1, Cggbp1, Chmp5, Clk4, Clns1a, Cnot10, Cnot8, Cnot9, Cnp, Cnppd1, Commd8, Copa, Copb2, Cops4, Copz1, Cpne3, Cr1l, Csde1, Cxxc5, Ddx54, Dennd4b, Diaph1, Dnajc9, Dnmt1,
Dnpep, Dstn, Eif5, Etnk1, Fam120a, Fancd2, Fbxo11, Fbxo7, Fbxw5, Fcnb, Fem1b, Fen1, Flna, Fth1, Furin, Gbe1, Git2, Glcci1, Gle1, Glod5, Glul, Gmfg, Gpbp1, Gpsm3, Gripap1,
Gstp1, Gusb, H2ax, Haus4, Hck, HIAT1, Hip1r, Hmgb2, Hmgn1, Hmgn3, Hnrnpk, Hnrnpm, Hopx, Hp, Hp1bp3, Hspa5, Icam2, Ifngr1, Il16, Ip6k1, Itpa, Kdelr1, Kel, Kmt5a, Lamp1,
Lcn2, Lcp1, Ldha, Ldhal1, Lig4, LOC120102456, Lrg1, Lsm14a, Lsm5, Lsp1, Lyl1, Lypla2, Macroh2a1, Map4k2, Mgst1, Mknk1, Mkrn1, Morc3, Mpnd, Mrfap1, Msl1, Msl2, Msrb1, Mta2, Myadm,
Myh9, Ndel1, Ndufa3, Nedd4l, Nek7, Nfe2, Cbfb, Notch2, Npm1, Nup210, Osbpl9, Ostf1, Otud4, Pan3, Pcbp1, Pgam1, Pgk1, Phb2, Pik3cd, Pip4k2a, Pitpnb, Plbd1, Polr2g, Popdc2, Ppp1cb,
Ppp1r18, Ppp3ca, Prg2, Prkd2, Prr13, Ptpn6, Rab11a, Rab24, Rab27a, Rab6a, Racgap1, Rack1, Ranbp9, Rassf5, Rbbp7, Rbm10, Rbm39, Rbm8a, Rere, RGD1561181, Rgs2, Rhog, Rmi1, Rnasel, Rnaset2,
Rnf10, Rnf130, Rnpep, Rpia, Rpl10, Rpl12, Rpl23, Rpl6, Rps15, Rps19, Rps3a, Rps6, Rps8, Rsad2, S100a4, Sdcbp, Septin1, Septin9, Serbp1, Serp1, Sf3b2, Sh3bgrl3, Shisa5, Sirt7, Skap2,
Slc30a9, Slc7a9, Smap2, Snrpel1, Snx3, Snx5, Son, Spcs3, Sptbn1, Sptlc1, Srgn, Srsf5, Ss18, Stard7, Stat3, Stk10, Stk38, Stmn1, Strip1, Stt3b, Sub1, Sypl1, Syvn1, Tagln2, Tardbp,
Tbce, Tcp1, Tmed7, Tmed9, Tmem43, Tmem50a, Tnfsf13, Tomm22, Top1, Tor1aip1, Trappc13, Trim27, Tsc22d4, Tspan3, Ttn, Ttyh3, Tuba1b, Tubb5, Txn1, Txnip, Tyrobp, Uba2, Ube2b, Ube2j2, Ube2r2,
Ubl3, Uhrf2, Unc93b1, Urod, Uso1, Vdac2, Vim, Vsir, Wbp2, Wdr1, Wdr13, Wipf1, Xpo1, Xpo7, Ybx3, Zfand6, Zfc3h1, Zfp36l2

Down-regulated or lower (307):
Nrbp1, Iqgap3, Smco4, Foxm1, Gpha2, Map2k5, Vapb, Lrba, Id3, Apoa2, Cxhxorf38, Chrna1, Mov10, Tat, Cdc25b, Mbd3, Ywhag, Kmt2b, Phospho1, Stmp1, S100b, C1qb, Nxt1, Clybl, Inpp5f,
Nedd4, Srm, Sar1b, Pld2, Atp1b3, Smad5, Slc25a33, Acp5, Vps29, Polr2i, Pklr, Hmbs, Apoa1, Suox, Eef1e1, Sert1, Ndufb8, Bach1, Ypel3, Or7a38e, Ubqln1, Atp5f1d, Atp7b, Slc6a18, Fermt3,
Scn4a, Serpini2, Rps5, Prf1, Vps51, Mki67, Rps11, Ppp1cc, Mxd3, Aanat, Slc4a1, LOC366772, Rbm3, Acta2, Creg1, Prelid1, Ppm1f, Odc1, Cd320, Selenop, Inhbe, Gna15, Efnb3, Mag, Col9a2,
F5, Trak2, Cyp1b1, Foxa3, Brd2, Setd1a, Otud3, Rhoc, Prpsap2, Sars1, Baat, Isyna1, Pcyt1a, Mmgt2, Hmga2, Capn9, Cabp7, Slc25a21, Pcsk7, Ucp2, Polr2c, Rpl35a, Rabl6, Nap1l1, Neu2,
Anapc15, Kcna2, Srrm2, Arhgap8, Cd36, Adora1, Gtf3c1, Gorasp1, Sdhb, Atp1a3, Vcam1, Hcfc1r1, Ghdc, Ccne1, Prph, Gata1, Clcn1, Tp53, Adam10, Src, Eif3g, Ccr5, Emc6, Pcna, Ran,
Lgals3bp, Cish, Slpi, Rgr, Gypc, Bcas2, Stx1b, Urah, Serpina3m, Slc6a11, Cyb5a, Acyp1, Alox15, Ddx27, Cotl1, Gatad2b, Dapk1, Dhrs1, Abtb2, Ccng1, P2rx2, Adra1b, Arl4a, Usp2, Sparc,
Rps20, Padi3, Nudt21, Zranb3, Cbx5, Mgat1, Ltb4r, Fgl2, Usp7, Map4k3, Slk, Mecp2, Asic3, Alpk3, Prdx2, Btf3, Fcna, Isca1, Jkamp, Atp5mc1, Mrps5, Apobec1, Dazap1, Rrp7a, Dnase1l3,
Exosc2, Ly6g6c, Igfbp5, Folr1, Ncoa3, Gfra3, Akap4, Trir, Vamp2, H2az2, Cavin2, Hnrnpf, Crmp1, Mpst, Hemgn, Psma2, Faap24, Rab11b, Adra2b, Shmt2, Nipsnap1, Dpf1, Vom2r40, Psmd3, Eif4a1,
Tfdp1, Pts, Tfrc, Pfkl, Alad, Hprt1, Hipk1, Jun, Bsg, Gss, Tmem86a, Dusp2, Exoc3l4, Arid2, Cyp2c22, Ppp1ca, Tpsb2, Tnfsf12, Minpp1, Pabir1, Cndp1, Mcpt1, Srd5a3, Ppp4r3a, Musk,
P2rx7, Pcmtd2, Hal, Il2rb, Khk, Hspa8, Hpn, Arf5, Asns, Ubqln4, Rpl29, Grik5, Abhd14b, Hrk, Adra1d, Pip5k1c, Rpl39, Pth2r, Tmem158, Ptpa, Pkd2, Rpl32, Pycard, Hk1, C1qc,
Grm7, Chst10, Mob2, Slc7a7, Gda, Cxcl12, Ddx1, Psma4, Vipr1, Rapsn, Psmc4, Mgat3, Rpl10a, Septin5, ARD1, Mrps11, Tmem14c, Spc24, Nptxr, Zfp787, Col1a1, Cib1, Tarbp2, Tmem176a, Gldc,
Katnbl1, Tpm4, Orm1, Ca2, Deaf1, Comt, Farsb, Slc14a1, Rai14, Dusp14, Banf1, Gpx3, Plat, Kifc1, Limd2, Lage3, Dohh, Lyz2, Capn15, Rps17, Isca2, Hmox1, Idh3g, Pom121, Cyp1a1,
Coa5, Thpol1, Ibsp, Dhrs11, Gsta2, Tnf, Spon2
